Set: AD-72-OW33_10uM
Species: Homo sapiens
Database: Harmonizome dataset NIBR DRUG-seq U2OS MoA Box Gene Expression Profiles
Description: Dose=10uM, 2-[2-[[3-[(3~{S})-3-azanyl-2,3-dihydro-1-benzofuran-5-yl]-5-(2-cyanopropan-2-yl)phenyl]methoxy]phenyl]ethanoic acid (Novartis, 146673503)
Link: https://pubchem.ncbi.nlm.nih.gov/compound/146673503
Set type: drug perturbation
Association: gene-drug perturbation associations by differential expression of gene following drug perturbation
Measurement: gene expression by RNA-seq

Increased expression (76):
- C19orf33 (chromosome 19 open reading frame 33)
- RPL28 (ribosomal protein L28)
- RPL13A (ribosomal protein L13a)
- RPS5 (ribosomal protein S5)
- RPL18A (ribosomal protein L18a)
- C12orf57 (chromosome 12 open reading frame 57)
- RPS3 (ribosomal protein S3)
- FAU (FAU ubiquitin like and ribosomal protein S30 fusion)
- RPL18 (ribosomal protein L18)
- VPS28 (VPS28 subunit of ESCRT-I)
- RPS15 (ribosomal protein S15)
- COX8A (cytochrome c oxidase subunit 8A)
- TIMP1 (TIMP metallopeptidase inhibitor 1)
- RPL37A (ribosomal protein L37a)
- RPS16 (ribosomal protein S16)
- RPS17 (ribosomal protein S17)
- RPS27 (ribosomal protein S27)
- ROMO1 (reactive oxygen species modulator 1)
- MRPL13 (mitochondrial ribosomal protein L13)
- KRT17 (keratin 17)
- TSTD1 (thiosulfate sulfurtransferase like domain containing 1)
- RPLP0 (ribosomal protein lateral stalk subunit P0)
- RPL37 (ribosomal protein L37)
- DDTL (D-dopachrome tautomerase like)
- FIS1 (fission, mitochondrial 1)
- RPS9 (ribosomal protein S9)
- RPS11 (ribosomal protein S11)
- RPS18 (ribosomal protein S18)
- ELOB (elongin B)
- TMSB10 (thymosin beta 10)
- RPLP1 (ribosomal protein lateral stalk subunit P1)
- RPL35 (ribosomal protein L35)
- LGALS1 (galectin 1)
- ANAPC11 (anaphase promoting complex subunit 11)
- RPLP2 (ribosomal protein lateral stalk subunit P2)
- SSR4 (signal sequence receptor subunit 4)
- RPL15 (ribosomal protein L15)
- MRPL52 (mitochondrial ribosomal protein L52)
- GSTP1 (glutathione S-transferase pi 1)
- UBA52 (ubiquitin A-52 residue ribosomal protein fusion product 1)
- COX6B1 (cytochrome c oxidase subunit 6B1)
- MZT2B (mitotic spindle organizing protein 2B)
- HSPB1 (heat shock protein family B (small) member 1)
- COX5B (cytochrome c oxidase subunit 5B)
- RPL10A (ribosomal protein L10a)
- TNNI3 (troponin I3, cardiac type)
- RPL8 (ribosomal protein L8)
- CRYAB (crystallin alpha B)
- CST3 (cystatin C)
- CENPM (centromere protein M)
- CHCHD5 (coiled-coil-helix-coiled-coil-helix domain containing 5)
- LAGE3 (L antigen family member 3)
- UQCR10 (ubiquinol-cytochrome c reductase, complex III subunit X)
- NDUFS8 (NADH:ubiquinone oxidoreductase core subunit S8)
- RPL32 (ribosomal protein L32)
- RPL31 (ribosomal protein L31)
- PHPT1 (phosphohistidine phosphatase 1)
- NDUFA11 (NADH:ubiquinone oxidoreductase subunit A11)
- RPS21 (ribosomal protein S21)
- RPS29 (ribosomal protein S29)
- RPL36 (ribosomal protein L36)
- NENF (neudesin neurotrophic factor)
- RPS10 (ribosomal protein S10)
- TAGLN (transgelin)
- SCAND1 (SCAN domain containing 1)
- APOBEC3B (apolipoprotein B mRNA editing enzyme catalytic subunit 3B)
- ZNF90 (zinc finger protein 90)
- BLOC1S1 (biogenesis of lysosomal organelles complex 1 subunit 1)
- ATOX1 (antioxidant 1 copper chaperone)
- S100A9 (S100 calcium binding protein A9)
- MYL2 (myosin light chain 2)
- GPX4 (glutathione peroxidase 4)
- ATP6V0B (ATPase H+ transporting V0 subunit b)
- TMEM9 (transmembrane protein 9)
- HCFC1R1 (host cell factor C1 regulator 1)
- RPL27A (ribosomal protein L27a)

Decreased expression (12):
HNRNPF, HNRNPA2B1, ARL8A, NFKBIA, LAMC2, MCM3, LRRC37B, TARDBP, TWF1, ZBTB24, PRNP, MTMR2
